Tdrd6 Instructs Correct Mrnps GSE63948 1
Mus musculus, Enrichr library RNAseq Automatic GEO Signatures Mouse

Study: GSE63948
Set type: genes differentially expressed between conditions of a GEO RNA-seq study

Up-regulated or higher (249):
4933428M09Rik, Actn2, Actr3, Ahcyl1, Als2, Aqr, Arel1, Arhgap35, Asprv1, Asxl1, Asz1, Atg2b, Atp10b, Atp13a3, Atrip, Atxn7, B4galt5, Baz1b, Bcl2l13, Bco1, Bltp2, Bmpr1a, Brd9, Bsn, Btbd35f15,
Btbd35f2, Btbd35f28, Calm2, Camsap2, Canx, Capsl, Casp8ap2, Ccdc174, Cdc42bpa, Cdr2, Ceacam2, Cebpz, Cfap53, Chml, Chp1, Clasp2, Cldn23, Clk2, Cnot10, Cog5, Copb2, Cpsf7, Creb3l3, Cryaa, Csnk2a1-ps3,
Ctcf, Ctnnb1, Cttnbp2nl, Cul1, Cyrib, Dars1, Ddi2, Ddx50, Dennd5a, Dhx29, Dnttip2, Dpy19l1, Dyrk1a, Echdc1, Ecsit, Edem1, Eml4, Etv3, Fbxw7, Fgd6, Flg, Fhad1, Fmn1, Fnbp1l, Fra10ac1,
Frmd4b, Ftsj3, Gab2, Gemin5, Gigyf2, Gm13034, Gm14367, Gm14828, Gm15142, Gm16425, Gm18609, Gm20775, Gm28635, Gm2877, Gm28827, Gm28897, Gm5925, Gm7556, Gnl2, Gpkow, Heatr5a, Heatr5b, Heca, Hspa13, Hspa8,
Idh3a, Ift70a1, Ift88, Ik, Itga1, Kat6b-ps1, Kcnk10, Kdm2a, Kdm5b, Lats1, Leo1, Lins1, Lmbr1, Lrp2, Lsm14b, Ltv1, Lyrm4, Mak16, Manea, Map1a, Mmut, Mrc2, Msantd4, Msh6, Mtor,
Myef2, Myo5b, Ncapg2, Nde1, Nop58, Nr4a3, Numa1, Nup93, Pakap, Pdia4, Phf20, Phf8l, Phka2, Piwil1, Piwil2, Pja2, Pkn2, Pkp4, Plagl2, Plekhg2, Plpp2, Pogk, Ppef1, Ppfibp2, Ppp1r2-ps2,
Prepl, Prom1, Prpf3, Ptpn12, Ptpn2, Pum3, Pxdn, R3hdm2, Rad54b, Rapgef2, Rars1, Rbm34, Rbm48, Rev1, Rlim, Rmp64, Rnf121, Rnf2, Rnf214, RP24-235C16.1, Rrn3, Rrp1b, Rsl1d1, Rufy1, Rybp,
Ryr3, Sacm1l, Scaper, Scn2a, Sema3b, Sgpp2, Shoc2, Sin3a, Sipa1l1, Sipa1l2, Slc35f5, Slc39a8, Slc4a1, Smad4, Smad5, Smarcc1, Spc25, Srp54a, Stk17b, Stk31, Ston2, Syncrip, Syngap1, Tab2, Taf1d,
Taok1, Tapbpl, Tdrd1, Tdrkh, Polk, Tfdp1, Tgfbr3, Thrap3, Tlk1, Tmed9, Tmem106c, Tmem132b, Tmem243, Tnpo3, Tns4, Topbp1, Trh, Trip10, Trpc1, Tspan15, Ttbk2, Twsg1, Ube2c, Ube2r2, Ube4a,
Urb2, Usp11, Usp51, Utp14b, Utp3, Utp4, Vps35, Vps39, Vtcn1, Wdr59, Wwp1, Ythdc2, Zdhhc3, Zfa-ps, Zfp236, Zfp354c, Zfp473, Zfp507, Zfp629, Zfp68, Zfp715, Zfp819, Zfp850, Zkscan14

Down-regulated or lower (250):
Gm8206, Mrpl20, Rbpms, Ccnb1, Pebp1, Jpt1, Gm3409, Gm8094, Selenok-ps8, Pex6, Gtf2a1l, Cisd1, Crlf1, Hapln2, Myl4, Vav1, Rbx1-ps, Ube2s, Dph3, Rasal3, Csrp2, Tbx19, A930018P22Rik, Bod1, Gm3252,
Pdzph1, Or14j9, Exosc5, Gal3st2b, Gm21977, Gsdmcl-ps, Polr1h, Il4ra, Gstcd, Gm13570, Hoxb3, Hgh1, Htatip2, Ndufa7, Plaat5, Rap1gap, Gm5862, Ssxb5, Gm17079, RP23-324B16.1, Ift43, 1700073E17Rik, Mthfs, Gldc, Bad,
Gm28814, Art5, Gm17654, Ccdc117, Gm5617, 1700028J19Rik, Gm3752, Ggt7, 4930444P10Rik, Cenpv, Lmtk3, 2300009A05Rik, Hhipl2, Dnajb1, Map4k1, Atox1, Odf4, Med10, Acot8, Ppm1f, Nrtn, Rassf1, Fkbp7, 2410004B18Rik, Tuba3a,
Tdrd6, Gm5070, Ssna1, Uqcc2, Idh1, Fam98c, Nemp1, Amdhd2, Ydjc, Actn4, Rilpl2, Rhbdd3, Armc5, Trappc6a, Gm2888, Cklf, Chchd2, Mea1, Speer4e2, Rabepk, Exosc3, Myl10, Brms1, Kcnmb4, Gm15080,
Med28, Eid2b, Tusc3, Ndufaf3, Cib1, Gm4875, Tomm6, Fzr1, Swi5, Trappc2b, Mroh3, Ifitm7, Ccl22, Rpl28-ps1, Gm8229, 4933405L10Rik, Oaz1, Gm3402, Mrpl57, Emc10, Dhh, Gtf2h4, Rita1, Tent5b, Gm16506,
Ubl4a, Sgca, Necab2, Mocs3, Dmac2, Ran, H2ac18, Med31, Ovol2, Tmed1, Gm8138, Pomc, Speer1c, Atp5f1e, Aqp11, Necap2, Ubtd1, Ergic3, Dhrs2, Snhg16, Vsig10l, Adissp, Znhit2, Actl10, Ech1,
Nags, Scpep1, Mettl25b, Etfb, Mpc2, 1700003H04Rik, Rnaseh2a, Dydc1, Gm6408, Ndufaf8, 1700003E16Rik, Jmjd7, Cstf1, Ip6k1, Lancl1, Ccl27a, Coa3, 4930449I24Rik, Otop2, Ldhc, Rnpep, Zmynd12, Srp14, Speer3, Fbxo44,
GM20726, Gipc2, Tmem89, C1qtnf4, Pinlyp, Fis1, Fev, Prss41, Ier5, Cenatac, Kbtbd11, Npm3, Cd320, Gm3002, Micos10, Ap1s1, Gm10340, Mad2l1bp, Dalrd3, Rgcc, Cox7a2, Mesp1, Izumo4, Slc67a1, Gm3404,
Pard6a, Itgae, Yif1b, Dnajb3, Aprt, Rpl39l, BC022687, H2bc22, Gm5142, Mrpl18, Prss21, Slc25a33, Dnajb2, mt-Co2, Pphln1, Bcl7c, Svop, Tarbp2, Hilpda, Naa30, Wnt11, Pgam2, Fmc1, Gm3187, Gm5565,
Gm3642, Riiad1, Map1lc3a, Gm8212, Zdhhc4, Dnaaf8, Ngef, 4931440P22Rik, 1600014C23Rik, Gm17078, Ddt, Trmt1, 0610009L18Rik, Rps21, Prss39, Gm11189, Egfl7, Ssxb3, Taf6l, Gm21754, H2-Ab1, Slc25a39, Mppe1, Galk1, Gm20878
